Organism: Homo sapiens
Source: CM4AI KOLF21J CRISPRi Gene Perturbation Atlas, Harmonizome

Up-regulated genes (234):
ABCC11, ABRAXAS1, ACHE, ACOT1, ACOX2, ADCY4, ALOX15, AMDHD1, ANKRD61, ANKRD65, APC2, APOBEC3H, ARHGEF4, ARID3A, ARIH2, ARRDC2, ARSJ, ASIC1, ASPA, ASZ1, ATP9A, B3GNT3, BFSP2, BHLHA15, BLOC1S3,
C19orf12, C19orf38, C2CD4B, C2CD4D, C9, CA1, CAPS, CCDC62, CCN5, CCR6, CD81, CDH26, CEACAM20, CEL, CER1, CHEK2, CHRNB2, CIROZ, CLCNKA, CLDN34, CLIC5, CMSS1, CNGB1, CNGB3, COL3A1,
CREG2, CRYGN, CRYZL2P-SEC16B, CXCL16, CYP4A22, CYSRT1, DACT3, DDX43, DES, DHRS3, DISP2, DUSP9, DYTN, DZIP1, EBF3, EIF5B, ELOA2, EMX2, ENPP6, EPHA5, ERICH6, ERVFRD-1, ESPNL, F2RL3, FIMP1,
FMO1, GABRD, GABRR3, GET4, GNG11, GNG3, GNMT, GOLGA6C, GPAT3, GPER1, GPR146, GPR50, GPRASP3, GSTA1, GTSF1L, GUCY2F, H2BC12L, HLA-DPA1, HLA-DRB5, HNF4A, HPCAL4, HSPB6, IDNK, IL15RA, IZUMO4,
JAML, KANK4, KCNA5, KCNE5, KCNJ8, KCTD19, KIF15, KIF3B, KIRREL2, KLHL31, KLK7, KY, LARP6, LGR4, LOC124909439, LRRC61, LRRC8E, LY6K, LY6S, LYG2, LYPD5, MAGEA4, MAOB, MAP1A, MED30,
MEIOB, MEPE, MIDN, MISP3, MUC20, MYH3, NEIL2, NHLH1, NHLRC1, NLGN4X, NOTCH2NLC, NOTO, NRXN1, NSUN7, NUDT18, NUDT19, OOSP3, OR2A1, OR2H2, OR56A3, OTOF, OTOP2, OVCH1, P2RX7, PARP9,
PCBP1, PCDHA8, PCDHB6, PDCL2, PIK3R4, PIP5KL1, PKD2L1, PLA2G4E, PLAAT5, PLGLB1, PLPPR2, POM121L2, POMP, PON1, POPDC2, POU3F1, PPIL1, PPP1R36, PRDM1, PRDM7, PRRG1, PTGDR2, PTH2, QPCT, RAB41,
RAB6D, RGPD5, RORC, RTP1, RTP4, S100PBP, SERINC4, SERPINB12, SIX2, SLC25A34, SLC33A1, SLC6A20, SLCO1C1, SLPI, SMIM43, SMYD1, SOX21, SPACDR, SPATA9, SPDYE9, SPEF1, SULT2B1, SUSD2, SYNGR4, TAFA3,
TBX6, TCN1, TEX46, TGM1, TGM4, TLR7, TMEM120A, TMEM184A, TMEM275, TMEM45B, TMIE, TMPRSS7, TRIL, TRIM72, TRO, TRPV6, TTC36, TTLL2, UMODL1, UPK1B, VEGFD, VPS13C, VTCN1, WEE2, WNK4,
XCL2, ZDHHC14, ZFAND4, ZFP28, ZNF213, ZNF469, ZNF492, ZNF501, ZNF843

Silenced gene: CDHR1
